# Carmustine-16 mg/kg in Corn Oil-Rat-Liver-0.25d

Organism: Rattus norvegicus
Source: Enrichr library DrugMatrix
Set type: genes differentially expressed in rat or human cells and tissues after a compound
Resource: https://ntp.niehs.nih.gov/drugmatrix/

Up-regulated or higher (321):
Abhd14b Acaa1b Acaa2 Acad8 Acadl Acadm Acads Acsl4 Acsm2 Adh1c Adi1 Adprs Adtrp Ahcy Aif1 Akr7a3 Aldh3a2 Anp32a Ap2m1 Apcs Apoa1 Apoa2 Apoc1 Apoe Arl1
Tat Atp1b1 Atp5f1d Atp5mc2 Atp5mc3 Atp5pb Atp6ap2 Atp6v1c1 Atp6v1h Babam2 Bola1 Bri3 Bsg Btf3 Bzw1 C1qbp C9 Ca3 Camk1 Cavin3 Ccdc47 Cd1d1 Cd302 Cd63 Cdc42
Cebpa Cela1 CES5 Cideb Cisd1 Cldn3 Cmpk1 Cnppd1 Copb2 Cops9 Copz1 Copz2 Cox14 Cox19 Cpt1a Creg1 Crem Csad Ctss Cyb5a Cybc1 Cycs Cyp17a1 Cyp1a2 Cyp2c22
Cyp2e1 Cyp8b1 Dctpp1 Ddx1 Degs1 Dmac1 Uox Dpys Dram2 Dsp Dynll2 Echs1 Ecpas Eif2s1 Eif3g Eif4ebp1 Eif5 Enc1 Enpp2 Ephx1 Ephx2 Etf1 Fabp7 Fads1 Fam98a
Fbxw11 Fkbp11 Fmo1 Fmo5 Ftcd Fth1 Furin Gamt Gdi2 Gemin6 Ggh Glyatl2 Grpel1 Gstm1 Gstt3 Gtf2b Guk1 Gys2 H1f0 Haao Hacd2 Herpud1 Hmgcr Hmgn1 Hmox1
Hprt1 Hsd17b2 HSD3B Hsd3b7 Hspa8 Hspb8 Hspe1 Iah1 Igfbp3 Insig2 Ipo7 Itih3 Itpa Jagn1 Jtb Kansl1l Kansl2 Kdelr1 Kgd4 Khk Klf9 Pnp Lamtor1 Lcat Ldha
Ldhal1 LOC498277 Lrp11 Lrpap1 Macroh2a1 Marchf6 Me1 Mgat1 Minpp1 Mpnd Mpst Mrfap1 Mrpl16 Mrpl17 Mrpl9 Mrps12 Mrps24 Mst1 Mtarc1 Mtarc2 Mtch2 Naxe Ndufa5 Ndufb10 Ndufb11
Ndufb8 Ndufs7 Nedd4 Nedd8 Nit1 Npc2 Npm1 Nr0b2 Nr1i2 Nsun2 Nudt21 Nupr1 Olig1 Orm1 Osbpl9 Pacsin3 Pah Parl Pbld1 Pck1 Pemt Pgam1 Pgls Pgrmc1 Phlda3
Pitpnb Plekhf1 Plrg1 Pmvk Pold4 Pole4 Polg2 Polr2g Ppa1 Ppp1cc Ppp2r1b Prdx4 Psma1 Psma4 Psma6 Psmb3 Psmc1 Psmd3 Psmd4 Psme1 Psmg1 Pttg1ip Puf60 Pxmp4 Rab11a
Rab29 Rab3ip Rack1 Rarres2 Retsat RGD1563521 RGD1564906 Rheb Rhoa Rmnd5a Rnf5 Rpl10 Rpl10a Rpl12 Rpl23 Rps10 Rps15 Rps6 Rraga RT1-Da Rtl8a Sar1b Sc5d Scarb1 Sccpdh
Sdf2l1 Sec11a Sec22b Selenow Sephs2 Serp1 Slc10a1 Slc22a1 Slc22a18 Slc22a7 Slc25a10 Slc25a20 Slc25a3 Slc25a33 Slc27a2 Slc2a2 Slc37a4 Slc38a2 Slc3a2 Slc66a2 Smim7 Sod1 Sparc Spp2 Srm
Srsf11 Stat2 Stbd1 Stmp1 Sult1e1 Swi5 Tcp1 Timm23 Timm8a1 Tmem126a Tmem14c Tmem176a Tmem223 Tmem97 Tmt1a Tor1a Tprg1l Tram1 Trir Tsku Tspan12 Tst Ttc1 Tubb4b Txn1
Ube2b Ube2z Ubl4a Ugdh Ugt2b15 Unc50 Urah Use1 Uso1 Usp3 Usp38 Vdac2 Vnn1 Vps25 Vps29 Wbp2 Wdr12 Xylb Ywhah Zfp189 Zfp354a

Down-regulated or lower (279):
Aadac, Aadat, Abcb11, Abcc2, Acat1, Acly, Acox2, Acp3, Acsl1, Adhfe1, Adora3, Auh, Agt, Akap4, Akr1c14, Akr1d1, Alb, Aldh6a1, Amfr, Anapc11, Ang, Aox1, Apoa5, As3mt, Asgr1,
Asic3, Atp5f1a, Atp5f1c, Atp5mc1, Atp5po, Azgp1, Baat, Bach1, Banf1, Bckdhb, C13h1orf115, C2, C3, C4bpb, Carhsp1, Cdh1, Cdo1, Chchd3, Chmp5, Chst10, Churc1, Cib2, Clpx, Cltc, Clu,
Commd5, Cops6, Cox7b, Cp, Cpn1, Cth, Ctsc, Cxcl12, Cxxc5, Cyp2a2, Cyp3a18, Cyp3a23-3a1, Cyp51, Cyp7a1, Dapk1, Ddc, Ddx6, Depp1, Dgat2, Dhtkd1, Dpyd, Dusp2, Ebpl, Ece1, Echdc2,
Eci3, Eef1b2, Egfr, Ehd1, Eif3h, Enpp3, Erlin1, Esd, Etfb, F10, Fabp1, Fam120a, Fbp1, Fbxo9, Fbxw5, Fetub, Fgb, Fyttd1, Fzd5, G0s2, G6pc1, Gbe1, Gc, Gchfr, Gckr,
Ghdc, Glod5, Glul, Gne, Gnmt, Gsr, Gsta2, Gucy1b2, Hadh, Hao2, Hibadh, Hmga2, Hmgcs1, Hnrnpk, Hnrnpm, Hp, Hrg, Hsd17b12, Hsd17b6, Hspa5, Hspb3, Ibsp, Icam1, Idi1, Irak1,
Isca2, Itih4, Ivd, Kank1, Katnbl1, Kcna2, Kmo, Lamp1, Lamtor2, Lhfpl3, Lipc, Lman1, LOC120101643, LOC120102456, Lrp1, Lrpprc, Ltap1, Luc7l2, Mag, Manf, Map2k5, Mdh2, Mgat3, Mgat4b, Mgst1,
Mif, Mpc1, Mrpl18, Mrpl41, Mrps23, Mrps33, Mrps35, Mrps5, Msmo1, Mxd4, Ndfip1, Ndufa3, Ndufb7, Ndufs2, Ndufv2, Nfib, Nipsnap3a, Nlgn2, Nlrp6, Nme2, Nptxr, Nr1h3, Nrep, Oaf, Os9,
Osgin1, P4hb, Pabir1, Pacc1, Park7, Pcbp1, Pcca, Pecr, Perp, Pfdn5, Pigr, Pklr, Plg, Pnrc1, Pc, Pon1, Pon2, Popdc2, Ppp4r3a, Prdx1, Prelid1, Prph, Psma2, Psmb7, Pts,
Pxmp2, Pyroxd2, Rab5if, Rai14, Ran, Rbbp7, Rbis, Rbm10, Rdh7, Rfc1, RGD1561181, RGD1565157, Rida, Rnase4, Rnls, Rpl32, Rpl35a, Rpl39, Rpl6, Rps11, Rps17, Rps19, Rps20, Rps3a, Rps8,
Scn4a, Sdc2, Sdhb, Sdhd, Selenof, Selenoh, Serpina10, Serpina3c, Serpina3m, Sert1, Slc25a25, Slc25a30, Slc38a4, Slco2b1, Slpi, Smad5, Smim14, Smpdl3a, Spcs3, Srd5a1, Stac3, Stard10, Sult1a1, SULT1C1, Sult2a1,
Tacr1, Tbca, Tgm2, Tgoln2, Timm10, Tm9sf2, Tmbim6, Tmem150a, Tmem183a, Tpt1, Txnip, Ubl3, Ugp2, Unc5a, Upb1, Uqcrc2, Uqcrh, Vdac3, Vegfa, Vkorc1, Vmp1, Vps51, Vtn, Wbp1l, Wdr83os,
Ybx3, Zfand6, Zfhx4, Zfp36l1
